# GSE152441,GSE152442 0 V 5 FOLIC ACID HUMAN

Organism: Homo sapiens
Source: Enrichr library RummaGEO DrugPerturbations 2025
Set type: genes differentially expressed after treatment with a drug or compound
Resource: https://rummageo.com/

Up-regulated or higher (1357):
ABHD2, MMP24OS, MAFB, ATF7, STAM2, ERCC6, CIC, RMC1, PLEKHO1, SCAF1, TRIM73, CTSV, CDS2, BIN2, NCEH1, OR10K2, TUFT1, EHD1, TAOK2, TNRC6C, ITGA5, RABGAP1, AHNAK, SSBP3, MVP,
CEMIP2, TRAF6, RNF138, ABTB2, PPARA, SAP30, SAP30L, CARHSP1, RAP2B, C6orf89, TIPE1, UBR7, DUSP10, INPP5F, TP53INP2, PDZD2, CDC25B, MT2A, LDOC1, ARHGEF11, HGSNAT, TKFC, EFEMP2, PBLD, IRS1,
HJURP, VCL, ARSD, SLC12A6, SRGAP2, TIMP2, CRISPLD2, TCF7, NKIRAS2, SIDT2, MYLIP, TSG101, ANXA2R, TMEM187, F8A1, CANT1, ASAP3, ARHGAP26, TNFRSF11A, SEPHS2, SH3GLB2, METTL23, POLN, METTL25B, IRF2,
MYO5A, SMIM3, TMEM91, SYS1, RTTN, NCOA1, IGF2R, PLXNB3, ADAMTSL5, PLEK, ZSCAN16, E2F8, CSRNP2, CITED2, COG4, GNA12, CLEC2D, PINK1, SYCE2, CFAP410, GPRIN3, NCOA3, WWC3, TRPT1, NANOS2,
CENPN, IFIT3, AMDHD1, SLC37A1, ODF2, MAST3, TRIM23, ACADS, PYCR1, MADD, PPP1CA, NAGK, DNAJC1, FOCAD, CTNNA1, KIF20A, PRKAR1A, TDRKH, TMEM44, ACAD8, IDH2, ITGAM, CHORDC1, GTSF1, CTSK,
PLPP6, NDUFA2, ARPC5L, VAMP1, EFNB2, PTMS, CDIPT, ZDHHC12, TULP3, RBMS1, SUFU, NHSL3, STX5, PRDX1, AGA, PPP1R9B, PITPNA, C6orf47, TAGLN, RGS2, ZCCHC2, DAG1, RCBTB1, AKAP10, SNTB1,
ZFP36, CHMP1B, ADRB1, WNK1, SLC44A1, VEZF1, PAPSS1, ARL3, IDH1, PAQR7, HLX, ZSWIM6, LTB, STX3, CDKN1C, COLEC11, FGD3, RHEBL1, SUN1, WAC, OPTN, JAK1, LEMD2, TMEM164, MXD4,
GGCX, DPYSL3, JUND, PPP1R10, PRKCB, CHST1, WDR47, AP5B1, SPAG5, PBXIP1, PCNA, FOSL2, PLXNA2, FN1, BRD8, SPATA2L, RAB8A, NPPC, KDM5B, ANKRD44, GDI1, FANCE, ZNRF1, TMSB10, SCAMP2,
BMF, ANXA5, USP32, BRICD5, ARRDC3, LHX2, DOK4, ZNF837, ALDH16A1, PJA2, RALY, PABPC1L, LRRC25, NPTXR, GAK, PDLIM5, DNAJB5, NCKAP1L, SLC25A34, STOX1, PCTP, ANTXR2, TSTD1, UBE2Q1, TBCC,
AGAP5, MEX3D, CNEP1R1, ZNF575, CNFN, H6PD, CERK, GGN, SELENOS, RSPRY1, SHMT1, INSL6, SEC14L2, CAB39L, PTPN1, QSOX1, UXS1, PNMA1, ADI1, NCAM1, DCST2, FNBP1, CIRBP, TPPP, CDK5RAP2,
LHPP, ACD, NKX3-1, LCP2, CACFD1, CCNE1, PDCL, IL3RA, KBTBD2, H2AX, RAB3D, TBC1D10B, STING1, CCNDBP1, KSR1, FBXO38, CDKN2C, SIPA1L2, RHBDD2, PPP1R12C, CLU, AKNA, BCOR, DOCK9, FICD,
TNFRSF10D, CCNE2, KLC1, MPRIP, PALLD, COPZ1, GIPR, MBD6, H3-3B, PPP2R5B, WDR26, CHST11, LRRFIP1, SLC38A12, BAIAP2, RNF19B, CLEC1B, RPA3, CABLES2, LPIN2, PCSK5, ACTA2, RNF141, RALGAPA2, NLRP9,
FAM13B, ATP2B4, GPRIN1, ARMC7, SERPINE1, BRD2, GJB1, DLK2, PLEKHO2, DLK1, RECK, TTYH3, RIPK3, B2M, KCTD21, SPTBN1, SMIM14, PHLDA2, BORCS6, GMIP, IGBP1, ZNF557, ADPRHL1, TBC1D16, CNN1,
DNAJB1, TMEM191C, ZNF333, OSTF1, MYT1, STAT2, CHN1, GPR137C, STK40, ARID5B, AIFM2, VWA5B2, NCAPH, ANKRD13A, NBPF19, ADD3, HMGCL, IKBKG, SLC35E2B, SEC31A, POLD4, PLXNC1, MANBA, FCHSD1, RIPK1,
RPS6KA2, BAMBI, GDPD5, PTGES2, TMEM8B, TENT4A, FBXW2, IFI6, APLP2, ZC3H10, TMSB4X, HECA, PIP5K1B, ZFYVE1, SLC38A10, MBNL1, SPDYC, SLC44A2, PDE4DIP, INPP5D, SYK, FN3KRP, PEAK1, LYSMD4, TCHH,
ARHGEF3, S100A13, C1QL1, KDM4B, SLC36A1, UTRN, DHRS12, GLIPR2, HIF1A, THAP8, JARID2, SSH3, RIC1, PGPEP1, ESYT1, CERS6, RCOR2, GSTZ1, PRPSAP1, PANK2, SREBF1, LRCH1, PCGF3, CLEC3B, TRIM52,
DCXR, ARHGEF7, TPST1, RGS12, WDR7, DIAPH1, ATOSB, KDM6A, PFKM, PTPRC, HMOX1, CD69, PKNOX1, TRIM5, PIAS3, IQCN, MPP3, TRMO, MICAL3, YPEL3, COMMD6, BAG3, DENND5A, ETV5, MCRIP1,
FNIP2, CTC1, INTS7, TRAK1, MPND, PNPLA2, INKA2, RABIF, PTPRE, DNASE1, KIF23, EFR3B, PITPNM1, HNRNPH1, KLF13, MARK2, SFTPA2, DALRD3, IFFO2, SURF1, ATP10D, ACYP2, PEG10, UBALD2, CBL,
BTG1, ATXN1, CFAP77, UBE2F, H2AC6, DLL1, GATAD2B, TCF19, CDCA3, DISP3, MOB3B, CKAP5, H2AC20, PCNT, STK10, TRAPPC10, ARID3B, CDKN2B, LMO7, TK1, INSIG1, CYB561D2, RNF4, ABHD3, PRSS57,
DACT1, ASRGL1, FARP2, LFNG, AHCYL2, SLC12A4, BICDL1, LATS2, DNAH1, CCNA1, VSIR, BHLHE40, MIDN, USP24, DNAJB2, GABARAP, ITSN1, CASP6, NEDD4L, H2BC11, MED13L, ARHGEF2, CASP2, DNASE1L1, FMNL1,
ITGAX, NEURL1B, UBL7, CASP3, GOLGA8K, CSNK1G1, MCM3AP, INCENP, HMGB2, FZD1, ZNF414, DDIT4, VIM, APMAP, NANOGP8, IFIT2, NBPF1, CYRIA, SMDT1, FTH1, SLC67A1, TESK2, SORBS1, TXNIP, FRMD8,
MDK, TM2D3, MAP1LC3B, TG, IL17RA, SLC15A2, NBPF12, WBP1L, ZNF707, SDSL, CENPI, MKRN1, RAD54L2, DCAF5, E2F2, BACC1, TEP1, JUP, RAB3B, CFAP184, HUS1, NAT14, MIDEAS, FUCA1, DMXL2,
ECE1, IL15, VANGL1, TPT1, PTK6, ACAD10, SHC1, ANXA6, PRKAR2B, LPCAT3, GSKIP, C1orf53, DMPK, SLC66A3, H2AC7, GAS1, DELE1, CASP9, CCNB2, RANBP9, KANK2, PDE6D, FAM120B, OTULIN, TERB2,
ADIPOR2, ADCK5, GRIPAP1, MYO9B, TRIM36, ARL8A, ACOX1, CNPY4, TES, PHGDH, IGSF3, PPP1R1A, FXR2, RASA3, CADPS, TGFB1, OS9, PCYT1A, FOXJ3, LASP1, FBXO24, SEPTIN10, IBA57, CDCA8, CAPN5,
ARL6IP1, NUDT14, MARF1, S100A10, GPATCH8, ZER1, HIVEP3, CYP4V2, TRAK2, ESPL1, DYNLT1, CSRNP1, ARHGAP33, DDAH2, ATF7IP, CEP164, DNMBP, ATP1B1, OAZ1, MIXL1, TBC1D7, SYNJ1, DNAJC6, SYNE4, RNF19A,
TRAPPC14, CDK5R2, LY6G5C, PHACTR4, NUDT7, STK11IP, JPT1, CAP1, BCL11B, HIPK2, SLX4, KIAA0513, SLC25A25, ZCCHC24, PHC2, DOCK8, GARRE1, NPTN, ACVR2A, MYO1G, C21orf58, XYLT1, TRAPPC6A, CCNB1, VOPP1,
CLEC2A, ADGRA3, TAX1BP3, PRRT3, STIL, TNF, HAUS8, LGALS1, NUDT22, GLUL, GNAI3, ADGRE5, STIM2, R3HCC1L, RAB37, GLMP, MCTP1, ADIPOR1, PTGS1, CNNM4, ECM1, DMTF1, GCHFR, ZDHHC13, HLA-E,
CNIH2, KREMEN1, SMPD1, TENT5C, STYXL1, BCL3, AKTIP, PBX3, NEK9, MYO1F, GLE1, NIT1, PAFAH1B1, SMIM29, JAK3, CHST2, GOLGA8N, MICAL1, SNTB2, SLC38A1, TMBIM6, H1-0, PPDPF, NLRP1, PYGM,
NDST2, KDM5A, USP11, RRAS, TRIM58, B3GLCT, RNF38, SARAF, CHSY1, GAS2L1, FYN, ITGBL1, MEFV, CYS1, SETX, GPD1, TIMELESS, ZNF503, FRYL, CTDSP2, SESN3, SMC1A, TRIP12, NLRP4, DGKQ,
PTPDC1, PIK3R1, NEO1, EVI5L, TSPAN5, MDGA1, NCOA2, HAGH, MED14, CLTC, SLC6A8, MUSK, MEX3B, SQSTM1, SLC37A3, MRTFB, JAG2, EIF5A2, YEATS2, ARSA, PREX1, TMEM127, FAM111A, FAM149B1, SPDYE16,
DOCK5, NFKBID, CD38, ST3GAL5, ISY1-RAB43, ELAC1, TBC1D8, ALDH9A1, MYH9, NATD1, MAPK1, NEK8, NHERF1, GOLGA6L7, MXRA7, INPP5J, SMAD7, TNKS2, TNIP1, EPAS1, PPIC, ABTB1, RRM2, FAM193B, ANXA4,
SUSD6, CDK2AP2, FILIP1L, LASP1NB, UBE2D4, NAB2, EVI2B, SNX1, ABHD8, STX6, CDPF1, ILRUN, SEL1L3, RALGPS1, MAP4K4, PLK2, PROSER1, NUMA1, TOX4, KATNAL1, DENND1A, MAP3K9, SUN2, KIFC1, RNF146,
VASH1, SPAG9, ETS2, PNPLA8, BOD1L1, YBEY, BCORL1, PYGB, MPG, MAGIX, WSB2, PTPN20, EMID1, TMOD2, IRAK2, CTTNBP2NL, SSNA1, ERLIN2, ZFAND3, BAHCC1, FCER1G, SNX15, IRGM, AGFG2, MICALL2,
HIF1AN, TRADD, BAG6, IL10RB, SACK1D, SEMA6C, GAL3ST4, BECN1, RAB4B, YKT6, PHF1, DOP1B, ST3GAL1, DBI, SLC4A8, LAMA5, NGFR, HDAC6, RND1, MFSD6, DMWD, TDRD7, STX1A, TMEM59, RAB11FIP1,
CENATAC, LSM14B, TRIB1, TOM1L2, PTCH1, ADAT1, MRC2, SPINDOC, MCF2L, ABCA7, DRC12, REEP6, MIA3, LRCH3, SP8, PIKFYVE, HMGN2, SCAMP4, RBM23, SLC2A11, TUBB3, KLHL2, TYW1B, VRK3, BIK,
FAM168B, ANKRD13D, NXN, TMEM121B, ABTB3, MGAT5, ATG13, CYB561D1, ZC3H4, KIF3C, KLHL27, SESN1, TSPOAP1, AMPH, TIRAP, LMTK2, MTHFR, HECTD4, LPIN1, FGFR3, NECAP2, GNB5, ORMDL2, SEC24B, F11R,
VHLL, CRTC3, RUNX1, RECQL, ZNF79, GABARAPL2, ARHGEF12, RAB33B, AGTRAP, ENDOV, ELMO2, TRIM62, LRRC28, DPP3, LONP1, TCAF2, AAMDC, EMC10, ANKRD50, GPAA1, MACF1, ASF1B, PHLPP1, NXF1, CLIP3,
ADGRE2, MAPK7, KRTCAP3, ARIH1, LRP10, AFF1, LILRA6, SHCBP1, TUBB4B, RTN2, MXD1, NFKBIZ, CHMP4B, POLR3GL, CD53, RNASEH2C, DOP1A, SLFN5, AGFG1, UBE3B, SMTN, UNC119, ORAI3, CHRFAM7A, IKZF1,
NBPF20, DPF3, RFWD3, ITGA6, CYB5D2, ADD1, EGFL7, ABAT, MLLT3, COPA, MAPK8IP2, PPP1R13B, SH3BGRL3, HEG1, TRIM69, S100A4, POC5, MOGAT1, SSH2, POLR2A, AACS, CEP131, EGR1, CASTOR2, IRF7,
COPB2, ZNF697, SMUG1, HBEGF, YPEL1, IZUMO4, RNF144B, PIP4K2A, TMEM255B, PPP1R15A, MOB3A, GDF11, FZD7, ARCN1, SH2B3, ADM, LPXN, SIK2, KIF13B, DAB2IP, KIDINS220, ASMTL, FUT7, P4HB, DMAC2L,
MAML2, CLASP1, TOR1B, WDFY3, MARCHF2, MMP15, ERP27, SRD5A1, PHYKPL, DHX34, CASZ1, SSBP2, TPR, TMOD1, INPP4B, TECPR1, IER2, SH3PXD2B, SPSB1, NDEL1, MEIS1, PLEKHG2, H1-10, TUBA1A, RSRP1,
KCNN4, GNA11, C4A, DPYD, DNMT1, DAZAP2, EBF1, CCDC85C, HSPA1A, CALCOCO1, SH3PXD2A, INAFM1, ATP6V1B2, TNRC6B, ANO3, TNK2, AKR7A2, LPO, ENY2, EXT1, MCOLN1, GCLC, PLXNA3, IST1, TNS2,
DNAJC5, PLCD3, PGM3, INPP5K, MAP7D1, SYT12, CLIP2, SPG11, SH3BP1, STAC3, PRC1, TAF10, OTUD7B, PTPRJ, RAP1GAP2, FAM234A, GMFG, LUZP1, JMJD7, HELZ2, ENC1, VEGFB, SERINC3, IQGAP1, ITGB2,
METAP1, SERTAD1, PABIR3, EPHX1, LNX2, DUSP6, VAMP2, ABHD17C, MAP3K3, MXD3, STRIP2, MOV10, HDAC11, TACC3, CDC42SE1, KLF2, PLIN5, EZR, RNASEH2A, ZNF469, INTS5, PSMB9, FFAR2, TGFBR2, GZF1,
PPM1B, RNF213, TAF8, WDR11, SPRY4, TMEM175, DNM3, MARCKSL1, DBNL, HBP1, LDLR, INPP5B, AHRR, KIF2C, H3C7, TANC1, NCF1, NR6A1, KPNA2, HOXA1, SEMA4C, ABCC10, LCMT2, PRDM7, OSBPL11,
PDHB, PDPK1, ZSWIM4, IRF1, CBX5, LMNA, DYNLL2, EPHB3, NAGLU, LZTS3, LRCH4, SLC26A4, SGK1, WSB1, PAG1, ZNF160, SPRY2, TSC22D3, PRDM11, HCFC2, NRBP1, SPTAN1, CPEB4, OSBPL2, C2orf68,
AAK1, TRAFD1, GBA2, RCOR1, H4C15, UBE2S, TMEM106A, DGKD, CASP7, C3orf80, RRAGA, FKRP, PPARD, RETREG3, TTPAL, CCND3, CALM1, XPC, FA2H, GRIN2C, TOM1, DHDDS, ZSWIM8, PCYOX1L, SPAG6,
WDR37, SFXN5, DDX5, KLHL20, NFATC2IP, ANXA2, FGD6, KRTAP16-1, FAM89B, SMG6, DDX25, ZKSCAN2, SFTA2, WIPI1, PMM1, HEXD, ACVR1, LHFPL6, EXT2, OSBP, LAIR1, PCDHGA12, DNMT3B, IER3, CRY2,
BRPF3, NDRG1, IL1B, CDKN2D, C1orf226, SCML1, GCH1, NUDT18, CREB3L4, MEA1, ANO8, PHLDA1, USB1, SLC30A4, ITPR2, ERMAP, GJC2, H2BC12, ITGB1, CD63, DOCK10, HPSE, SRGAP1, H2AZ2, PRKCA,
LGALS3, B4GALT4, PLS1, AAGAB, PLPP3, ZC3H13, GSN, CARD19, IQSEC2, HEXIM1, SPECC1L, LMBR1L, TRIM26, PTPN9, ID2, SCYL3, KCTD5, ZNF334, STAT3, FAM222A, CCM2, COMMD3-BMI1, AP1G2, ARHGAP1, FAM20C,
TBC1D10A, CDYL2, PDE1B, SLC23A1, AKAP17A, PLD3, PDZD11, PRKD2, ACTR1A, PTPRA, ZNF862, GALNT10, CDHR2, GRK5, HCLS1, TSC22D2, TMTC2, MPO, RNF6, NQO2, CFAP70, PEX39, KMT2C, TINF2, PIGU,
PNKP, DYRK1A, EPG5, TMEM179B, SUSD1, MYL12A, UBR2, PITHD1, FRMD6, SCPEP1, GSTM4, DUSP18, TRIM66, SLC35F3, NCAPD2, MCUB, MYCBP2, CCDC134, MAST2, CCDC97, BCL6, SRR, MKNK2, TAS1R3, RACGAP1,
CYTH2, SLC2A3, KHNYN, PNPLA5, UBE2Z, IRX3, EPS8, PPFIA1, PPP1R18, GOLGA1, CCDC159, RAPGEF2, PIAS1, RABEP2, SPPL2A, IFI35, TMEM86A, RSPH3, SLC16A13, CC2D1B, CLSPN, RAC2, CD82, ELF4, CHTF8,
CHMP7, ZNF609, LYRM9, RTN1, MEIS3, RASAL3, DRC10, GLI3, NRGN, DYNC1I2, CSRP1, REPS2, SERINC1, GAD1, MYL12B, CYTH1, CAPRIN2, SERTAD2, SKI, USP9X, GPHRA, ATF3, DCUN1D3, GGNBP2, PSEN1,
NDUFB2, MKNK1, ZNF445, VPS39, KIF4A, SLC9D1, RHOC

Down-regulated or lower (315):
MYC, TGFBRAP1, USP44, PPT2, PTPN22, FAM234B, CIPC, DOK2, MRAS, ASS1, SPATA12, BZW2, PRDM13, SLC3A2, MGLL, NAT10, MS4A6A, NTRK3, MTUS1, DEPTOR, ABCC4, MFNG, SLC25A43, PDE4D, TSR1,
PIK3IP1, ZBTB16, NLRP7, NOM1, SLC2A5, TUBGCP4, URB2, BTN3A2, POLR1E, ACTL8, EXD2, SURF6, TFAP4, WFDC1, NLN, WIPF3, NEIL2, ADAT2, MRPS5, MAP4K1, MS4A3, CMSS1, COL9A2, TRIM71, GEMIN8,
POU6F1, ECPAS, BIRC7, TIMM50, MX2, NLRC4, TRAF3, TSPAN18, MLC1, COA7, PPIL1, CHCHD4, RGS16, COQ8A, SATB1, RGL4, CCR2, NWD1, PRRT4, SEC14L3, FCGRT, DCAF4, BDH2, GSAP, NHP2,
C19orf38, TMT1B, MRPS9, ECSIT, PA2G4, ASPHD1, PCCA, ZSCAN5C, NEU3, GPR85, PFAS, EIF4EBP3, ATP5MC1, CCDC106, GPD2, PPA1, MON1A, FJX1, GART, RAB7B, BCCIP, UBE2G2, ASB13, CCDC86, TMEM97,
ANKRD22, ABCF2, TRIM14, COL22A1, DRAM1, TRAF3IP2, TOP1MT, TXNDC15, FCER2, SRGN, BCL2L1, FAM216A, SEMA3G, ENTREP3, GAR1, POLR1B, PER3, MTHFD1L, MECR, RPS10-NUDT3, DHODH, WDR12, PTDSS1, NHSL1, TPM2,
QRSL1, LIAS, TYW3, NSMAF, ZNF385A, RRP1B, ALDH1B1, GALP, SLC35F2, GRB10, CXCL16, METAP1D, PDCD2L, C1orf162, AKT1S1, SAAL1, SPTB, PABPC4, BATF3, MRTO4, PLD6, RBM19, YARS1, MRPL3, ALDH18A1,
NHSL2, DENND2D, GPATCH4, ATF4, CYB5D1, NME8, AOAH, TSKU, KARS1, ANAPC1, DCTPP1, SPON2, MRM1, AMER1, SLC1A3, CST7, ART3, CACNA2D3, DESI2, PRSS12, TMEM229B, TMEM144, REXO2, EEF2KMT, AGPAT4,
TMEM266, USP25, NXT1, HPD, PHB2, CRYZ, DUSP3, SLC17A9, PRDX4, TCOF1, NMNAT2, IRF8, GATB, TRIM65, PTPRA, GNPDA1, RRS1, DSCAM, TGM5, SLC7A1, SMYD5, B4GALT5, PTCD3, DPAGT1, APEX1,
PCOLCE2, LYZ, CLEC5A, WDR5, HSPE1, CCN3, TMEM67, TRIP13, ANKRD28, RFT1, HSPA9, GARS1, PTGER2, CHST10, KCNE3, RSAD1, BARX1, MLKL, IL2RB, SUPV3L1, IARS1, IRAG1, NCS1, ANKRD55, TIMM44,
EARS2, CYBB, LRIG3, MTURN, TMEM186, GTPBP4, TIMCC, NCR3LG1, PRMT3, LSP1, UNC5C, NUDC, ZNF438, NOP16, IL31RA, WDR4, FAM135B, SERPINB2, MRPL11, CEBPE, LRFN4, MARS2, ACSL5, MS4A7, TSEN2,
ZNF689, SLC22A5, TAF4B, MDN1, PPP1R14B, CUTC, WNT10B, AZU1, DHX33, VENTX, IFT57, MACROD1, BTK, TRUB2, FCN1, CCL2, ENKD1, NKG7, GRAMD1B, RPL5, MIIP, FERMT1, PHACTR1, SRPRB, DKC1,
KREMEN2, SORD, MGST1, MTA3, UBASH3B, ATP2B3, SH2D3C, C1QBP, IPO5, IGSF10, CGNL1, EEF1AKMT3, CCND2, WDR3, RIN1, ZBTB2, RCN1, TOMM22, LARS1, HSP90AB1, KCTD15, AK8, SLC9B2, NOP2, NRXN2,
ZMYND19, WDR43, PDYN, ALKBH2, ENTR1, MRPS27, FARP1, TBXA2R, NOLC1, IFRD2, ZNF37A, LYRM4, DUSP16, COLGALT2, EXOSC5

Study: GSE152441, GSE152442
